Set: CPC011 PC3 6H-nelfinavir-10.0
Species: Homo sapiens
Database: Enrichr library LINCS L1000 Chem Pert
Set type: genes differentially expressed after treatment with a drug or compound
Resource: https://clue.io/

Up-regulated or higher (26):
- ACSF2 (acyl-CoA synthetase family member 2)
- ADA (adenosine deaminase)
- ADCY2 (adenylate cyclase 2)
- ADH5 (alcohol dehydrogenase 5 (class III), chi polypeptide)
- AHR (aryl hydrocarbon receptor)
- ASRGL1 (asparaginase and isoaspartyl peptidase 1)
- ATP2B1 (ATPase plasma membrane Ca2+ transporting 1)
- BAHCC1 (BAH domain and coiled-coil containing 1)
- BBX (BBX high mobility group box domain containing)
- C2CD5 (C2 calcium dependent domain containing 5)
- C5 (complement C5)
- CCL25 (C-C motif chemokine ligand 25)
- CD4 (CD4 molecule)
- CDH3 (cadherin 3)
- CEP76 (centrosomal protein 76)
- CROCC (ciliary rootlet coiled-coil, rootletin)
- DCAF10 (DDB1 and CUL4 associated factor 10)
- ECD (ecdysoneless cell cycle regulator)
- ERLIN1 (ER lipid raft associated 1)
- PLSCR2 (phospholipid scramblase 2)
- PPIA (peptidylprolyl isomerase A)
- SLC27A3 (solute carrier family 27 member 3)
- SNCA (synuclein alpha)
- STX1A (syntaxin 1A)
- UBE2C (ubiquitin conjugating enzyme E2 C)
- WASHC3 (WASH complex subunit 3)

Down-regulated or lower (37):
- AAK1 (AP2 associated kinase 1)
- ABHD6 (abhydrolase domain containing 6, acylglycerol lipase)
- ACOX1 (acyl-CoA oxidase 1)
- ADGRB1 (adhesion G protein-coupled receptor B1)
- BAHD1 (bromo adjacent homology domain containing 1)
- CCL5 (C-C motif chemokine ligand 5)
- COX7C (cytochrome c oxidase subunit 7C)
- CYP1A1 (cytochrome P450 family 1 subfamily A member 1)
- DNTTIP2 (deoxynucleotidyltransferase terminal interacting protein 2)
- DPF2 (double PHD fingers 2)
- EHMT1 (euchromatic histone lysine methyltransferase 1)
- EIF4B (eukaryotic translation initiation factor 4B)
- EPS8 (EGFR pathway substrate 8, signaling adaptor)
- FAM234B (family with sequence similarity 234 member B)
- GM2A (ganglioside GM2 activator)
- ITGB3 (integrin subunit beta 3)
- KRTAP9-9 (keratin associated protein 9-9)
- KSR1 (kinase suppressor of ras 1)
- LOX (lysyl oxidase)
- MELK (maternal embryonic leucine zipper kinase)
- NALF2 (NALCN channel auxiliary factor 2)
- NCK2 (NCK adaptor protein 2)
- NPBWR2 (neuropeptides B and W receptor 2)
- NR2F6 (nuclear receptor subfamily 2 group F member 6)
- PIK3R3 (phosphoinositide-3-kinase regulatory subunit 3)
- PMP22 (peripheral myelin protein 22)
- PMPCA (peptidase, mitochondrial processing subunit alpha)
- PNLIPRP2 (pancreatic lipase related protein 2 (gene/pseudogene))
- PSMC6 (proteasome 26S subunit, ATPase 6)
- RARB (retinoic acid receptor beta)
- ST3GAL6 (ST3 beta-galactoside alpha-2,3-sialyltransferase 6)
- TJP1 (tight junction protein 1)
- TLE1 (TLE family member 1, transcriptional corepressor)
- UCP3 (uncoupling protein 3)
- ZSCAN18 (zinc finger and SCAN domain containing 18)
- ZSCAN2 (zinc finger and SCAN domain containing 2)
- ZSCAN5A (zinc finger and SCAN domain containing 5A)
